MCF7 RIGOSERTIB 100NM 24H
Homo sapiens, Enrichr library Sciplex Drug Perturbation Signatures 2025

Set type: genes differentially expressed after treatment with a drug or compound
Resource: https://jaspar.elixir.no/

Up-regulated or higher (498):
AAGAB, AAK1, ABAT, ABCA12, ABCC1, ABL1, ACBD6, ACOX1, ACTG1, ACTN1, ACTN4, ACTR2, AEBP2, AGFG1, AKAP13, ANK3, ANKFY1, ANKRD11, ANKRD28, ANO6, ANXA2, AP1G1, APP, ARFGEF2, ARHGDIA,
ARIH1, ARL15, ARMC9, ARMH4, ARPC2, ARPP19, ASAP2, ASCC3, ASH1L, ASXL1, ATOSA, ATP2A3, ATP2B1, ATP5MJ, ATP6V1A, ATRX, ATXN1, AURKA, BAG3, BAZ2B, BCAS1, BCAS4, BCL2L1, BCLAF3, BICD1,
BMERB1, BMPR2, BRD2, BRD4, BTBD7, BZW1, CABLES1, CACNG4, CACUL1, CAMSAP2, CAP1, CAPN8, CAPZB, CASK, CATSPERB, CCDC83, CCND1, CD24, CDC42, CDC42BPB, CDK12, CDPF1, CDR2, CDSN, CEMIP2,
CFDP1, CHD4, CHSY1, CLDN4, CLDN7, CLIP1, CMIP, COBLL1, COL5A1, CSDE1, CSNK1A1, CSNK1D, CSNK1G1, CSRP1, CTNNA1, CTSA, CUX1, CXXC5, DAAM1, DARS1, DCAF5, DCAF7, DDX24, DENND1A, DENND4A,
DGKD, DGKH, DHX32, DIAPH1, DICER1, DIS3L2, DLG1, DLGAP4, DLGAP5, DNM1L, DNM2, DNPEP, DOCK5, DOP1B, DPEP2, DPYD, DTNA, DUS1L, DYNC1H1, EEF1A2, EEF1D, EEF2, EEIG1, EEIG2, EIF2AK2,
EIF2S2, EIF4G3, ELF3, ELL, ELP4, EML4, ENSA, EPB41, EPB41L5, EPHB4, EPN2, EPRS1, ERBB4, ERC2, ERRFI1, ETFA, EXOC6B, EXT1, EZR, FAM120A, FAM193A, FBXL18, FBXO22, FBXW11, FERMT2,
FGF13, FLNA, FMN1, FNDC3B, FOXK2, FSTL4, FTH1, FTSJ3, FUT8, FZR1, GABPB2, GALNT3, GATAD2A, GDF15, GIGYF2, GIPC1, GLCCI1, GLRA3, GNA12, GNAI2, GNAS, GNPNAT1, GOLGA2, GPATCH2, GPRC5A,
GRB2, GSE1, GSK3B, GSN, GTF2I, H1-0, H1-10, H2AC6, H2BC5, H2BC8, H3-3B, HADHA, HDHD3, HELZ2, HIPK2, HMGN1, HNRNPA1, HNRNPA2B1, HNRNPH1, HNRNPK, HNRNPU, HP1BP3, HRNR, HS6ST3, HSP90AA1,
HSP90AB1, HSPB1, IER3, IER5L, IFI6, IGBP1, IL6R, INPP4B, INTS6, ITGAV, JAK1, JMJD1C, JUN, JUP, KCNK6, KDM4B, KDM6A, KDM7A, KIAA0232, KIAA1217, KIF1B, KIF21A, KIF5B, KMT2C, KMT2E,
KPNA2, KPNA4, KPNA6, KRT18, KRT19, KRT8, KRT80, KRT81, KTN1, LAMA5, LGALS12, LGALS3, LOC102724023, LOC112694756, LONRF2, LPCAT1, LPP, LRRFIP1, MACC1, MAP4K3, MARK3, MAST4, MB21D2, MDGA2, MDM2,
MED13, MED13L, MGLL, MIPOL1, MLPH, MRTFA, MSI2, MTDH, MYH14, MYH9, MYL12A, MYL12B, MYL6, MYO1B, MYO1E, MYOF, N4BP2L2, NAV1, NCEH1, NCOA3, NDUFA13, NEBL, NELFCD, NHS, NIBAN2,
NINL, NOL10, NOLC1, NOP56, NOS1AP, NRBP1, NRIP1, NUFIP2, NUP62, NVL, OSBPL8, OTUB1, PA2G4, PABPC1, PACS1, PAFAH1B1, PALLD, PAPSS2, PARP14, PATJ, PAWR, PCBP3, PCNX1, PCSK6, PGCKA1,
PIP5K1A, PKN2, PLCB1, POTEF, PPARG, PPFIA1, PPL, PPP1CA, PPP1CB, PRAG1, PRDX1, PRICKLE2, PRKCA, PRLR, PRR11, PSD3, PSMA3, PSMA7, PSMD6, PSME4, PTGES2, PTK2, PTP4A1, PTPN1, PTPN11,
PTPN21, PTPRE, PTPRG, PTPRK, RAB10, RAB11FIP1, RAB22A, RAB3GAP1, RAB6A, RAB7A, RABL6, RALGAPA1, RALGAPB, RARA, RASGRP1, RBM3, RBMS1, RDX, REEP3, REV3L, RFX7, RGS6, RHOB, RHOC, RHOD,
RNASE12, RNF149, RNF19A, RNF223, ROCK1, RPL12, RPL18A, RPL27, RPL35, RPL36AL, RPL4, RPS27, RPS27L, RPS6KA3, RPS6KB1, RPS8, RRM2B, RSL1D1, S100A10, S100A11, SAMD4A, SBNO1, SCAI, SCAPER, SCCPDH,
SCFD1, SCRN1, SEC16A, SEC31A, SEC62, SEMA3C, SEPTIN9, SERBP1, SERF2, SERINC5, SESN2, SET, SETD5, SGCG, SH3BGRL, SHB, SHTN1, SIPA1L1, SKIL, SLC16A6, SLC38A2, SLC4A7, SLC7A5, SLC9A1, SLC9A7,
SLCO3A1, SMAD3, SMARCA4, SMG6, SMURF1, SND1, SNX31, SON, SOX4, SPAG9, SPATS2L, SPIRE1, SPRED2, SPTAN1, SPTBN1, SQSTM1, SS18L1, SSBP2, ST3GAL1, STAT1, STC2, STK38, STX16, STYXL1, SUCO,
SYTL2, SYTL5, SZRD1, TAB3, TANC2, TAOK1, TAX1BP1, TBC1D22A, TCF12, TENT5A, TGFB2, THEM4, THUMPD1, TIMP3, TJP1, TMOD3, TMSB10, TMSB4X, TNFRSF21, TNPO3, TNRC6A, TOB1, TOM1L2, TOP1, TOP2A,
TP53INP1, TPD52, TPM3, TPM4, TRAF3, TRAPPC6B, TRPS1, TSC22D2, TSPAN15, TTC1, TTC3, TXNRD1, U2SURP, UBAP2, UBE2E2, UBE2H, UBE2O, UBE3A, UBL4A, UBR5, ULK1, USP25, VAV2, VEZF1, VGLL4,
VMP1, VPS13D, VPS72, WASF2, WASL, WDR20, WWC3, WWP1, YME1L1, YWHAB, YWHAE, YWHAZ, YY1, ZBTB11, ZFAND3, ZFC3H1, ZFHX3, ZMAT3, ZNF217, ZNF462, ZNF496, ZNF91, ZNFX1

Down-regulated or lower (498):
ABHD12, ABHD2, ACACA, ADAM15, ADAMTS19, ADCY9, ADGRG6, ADIPOR2, AFF1, AGO2, AGO3, AGR2, AHNAK, AK1, AKAP9, ANKIB1, ANKRD50, ANKS1B, AOPEP, AP2M1, APBB2, AREG, ARFGEF1, ARHGAP21, ARHGAP24,
ARID2, ARID5B, ARIH2, ATAD2, ATP11B, ATP1A4, ATP2B4, ATP8B1, ATRNL1, AVL9, BCAP31, BCL2L13, BCL7C, BMP7, BMPR1A, BPTF, BRCA1, BRCA2, BRCC3, BRIP1, BSG, BTN3A3, BTRC, BZW2, CACNA1D,
CALCR, CALR, CANX, CBL, CBX5, CC2D1A, CCSER1, CD9, CDK13, CDK19, CDK5RAP2, CDK7, CDV3, CELSR2, CENPB, CENPK, CENPP, CEP95, CERS4, CLASP1, CLN6, CLNS1A, CMTM4, CNKSR3, CNOT8,
CNPY3, COA1, COX6C, COX8A, CRYBG1, CSE1L, CST3, CTCF, CYB561, CYBA, D2HGDH, DCAF10, DCAF6, DCDC2, DCPH1, DDX46, DENND4C, DEPTOR, DHCR7, DHTKD1, DIPK2A, DLC1, DLG5, DLGAP3, DNA2,
DNAJC22, DNAJC5, DNASE2, DNMBP, DNMT1, DPM1, DPY19L4, DPY30, DSCAM, DSPP, ECPAS, EGFL7, EIF4B, ELOF1, ELP2, EMP2, EPHA6, EPHA7, EPS15, ERBB3, ERGIC3, ESR1, EVL, EZH2, FAM168A,
FANCA, FANCD2, FANCI, FARP1, FAU, FBP1, FBXL20, FDFT1, FER, FLNB, FLOT1, FOXP1, FREM2, FTO, FZD6, G6PC3, GAPDH, GATA3, GATAD2B, GFRA1, GMDS, GMPS, GNGT1, GNPTAB, GON4L,
GPBP1, GPD2, GPR137, GREB1, GRHL2, GRN, H4C3, HACD3, HAT1, HECTD1, HELLS, HIBADH, HIF1A, HIP1, HMCN1, HMGCS1, HNRNPF, HNRNPUL1, HOOK2, HSDL2, HSP90B1, IDI1, IGF1R, IGFBP5, IGSF3,
IMMP2L, INSIG1, IQANK1, IQGAP1, IRS2, ITGB5, JARID2, JTB, KAT6B, KAZN, KIAA1549, KLHDC10, KMT2A, KRCC1, LARGE1, LARP1, LATS2, LDLR, LDLRAD3, LDLRAD4, LEO1, LGALS3BP, LGR4, LLGL2, LMAN2,
LMBR1, LMNA, LMNB2, LMTK2, LRBA, LRCH1, LRIF1, LRIG1, LRP10, LY6E, MACROD2, MALRD1, MAML3, MAP3K20, MAP3K3, MAP7, MAPK14, MAPK1IP1L, MAPK9, MARCHF6, MARCHF7, MARK4, MASTL, MAVS, MBOAT7,
MBTD1, MCFD2, MCM10, MCM4, MCM7, MELK, MGAT4A, MGAT5, MIS18BP1, MKI67, MMS19, MMS22L, MROH1, MRPL13, MTSS1, MUC1, MUSK, MYADM, MYB, MYBL1, MZT2A, NAAA, NBEA, NBEAL1, NCAM2,
NCAPD2, NCOA2, NDUFS1, NECTIN2, NFATC2IP, NHSL1, NIPBL, NOP58, NPAS3, NPDC1, NPNT, NR2F2, NRDC, NRG3, NSD2, NTN1, NUCB1, NUMA1, NUP155, NUP160, OSBPL9, PAN3, PARD3, PBX3, PCED1B,
PCMT1, PCYOX1, PDCD4, PDE7A, PDIA4, PDIA6, PDS5B, PDSS2, PFDN4, PGR, PHB2, PHC3, PHIP, PHTF1, PICALM, PIGT, PITPNB, PKIB, PKM, PLEC, PLPP3, PLXDC2, PLXNA4, PMEPA1, POGZ,
POLA2, POLK, PPDPF, PPIP5K2, PPM1D, PPM1G, PPP1R12A, PPP1R21, PPP2R5C, PPP3CA, PREX1, PRKAR1A, PRKCE, PRKCSH, PRKDC, PRRC2A, PRRC2B, PRUNE1, PTPRF, PTRH2, PTTG1IP, PUS7, R3HDM1, RABEP1, RABGAP1L,
RAD18, RAD51B, RANBP17, RANBP9, RASSF8, RB1, RBFOX2, RBM10, RBM6, RERG, RFWD3, RHOBTB3, RHPN2, RMDN1, RMND1, RNF111, RNF130, RNF168, RNF24, RORA, RPL10A, RPL13A, RPL15, RPL18, RPL28,
RPL29, RPL30, RPL37, RPN2, RPRD2, RPS12, RPS14, RPS17, RPS2, RPS21, RPS25, RPS3, RPS5, RPS7, RSRC1, RYK, SACK1B, SAP130, SASH1, SCD, SCUBE2, SDK1, SEC11A, SEC13, SENP6,
SFXN2, SGPL1, SH3D19, SIDT1, SIN3A, SKA2, SKAP2, SLC12A2, SLC1A5, SLC24A3, SLC25A25, SLC25A36, SLC2A13, SLC30A5, SLC38A1, SLC39A6, SLC4A10, SLC7A2, SLC9A8, SLTM, SMIM44, SMYD3, SNRPD2, SNX29, SPATS2,
SPG7, SPICE1, SPIDR, SPOP, SPTLC2, SQLE, SRSF10, SSR2, ST6GALNAC2, ST8SIA6, SUCLG2, SUMF1, SUN1, SUPT16H, SUZ12, SYCP2, SYNE2, SYNJ1, TBC1D5, TBCA, TBL1XR1, TCF25, TCF7L2, TENT2, TFF1,
TFF3, TGFB1, TGOLN2, THRB, THSD4, TLN2, TM2D1, TMBIM6, TMCC1, TMED10, TMED8, TMEM150C, TMEM164, TMEM64, TMPO, TNRC18, TOGARAM1, TOP6BL, TOPBP1, TP53, TPBG, TPR, TRAPPC9, TRIM28, TRIM37,
TRIM56, TRIR, TUBA1B, TUBB, TUBD1, TUFM, UACA, UBE2K, UBE3C, UBE3D, UBE4B, UBR2, UGDH, UNK, URI1, USF3, USP32, USP34, USP37, USP4, USP47, UTRN, VCL, VPS13A, VPS35L,
VWA8, WDR44, WDR62, WIPF1, WWC2, WWOX, XBP1, XPOT, XRCC2, XRCC6, XYLT1, ZC3H14, ZCCHC2, ZCCHC8, ZER1, ZFAND6, ZFP64, ZMYND8, ZNF236, ZNF398, ZNRF1, ZRANB3, ZSWIM5
